Gene set: AZD-7762
Species: Homo sapiens
Database: Enrichr library LINCS L1000 Chem Pert Consensus Sigs
Set type: genes differentially expressed after treatment with a drug or compound
Resource: https://maayanlab.cloud/sigcom-lincs/#/Download

Up-regulated or higher (239):
PIK3IP1, CPA3, INHBB, AURKA, S100A4, HAL, BCL3, NNMT, CHRDL1, RGS2, RELB, C3, TIMP1, ACOT13, DRAM1, BTG2, PBX1, PINK1, RPS27L, PNRC1, LUM, ZNF227, HMGB3, WDR45, TSPYL2,
PLA2G4C, TARP, PRTN3, PER1, APMAP, SMPDL3A, HECA, BIRC3, PLK1, ERBB2, SCGB2A2, C1RL, CANT1, NUSAP1, IRS2, EMC7, ELANE, CCL5, AMZ2, GGPS1, DNAJC12, TCN1, NDUFB1, IGFBP4, YKT6,
XBP1, DAZAP2, CEBPB, CDKN3, MSRB2, NDC80, CXCL12, TRIM22, ADI1, AZU1, AVPI1, BRD8, GBP2, MAOA, TST, EAPP, ISG20, TENT5A, ROBO1, NFKBIA, ASS1, PLPP1, SLC4A4, PDCD4, STAR,
SIRT1, S100A8, ASPM, SLC30A1, SLC35E2B, RGCC, ALDH6A1, CLK4, CXCL10, DDX60, ABHD4, HMMR, SIK1, LXN, ISG15, IFIH1, GAS1, ATP8B4, AUH, PYCARD, DECR1, BASP1, GTSE1, SLC7A5, GSPT2,
FOXO4, PSMB8, MCCC1, BEX3, ZNF226, TPSB2, TNIP1, CCDC28A, GABARAPL2, GABARAPL1, CXCL14, CXCL5, CA12, TMEM59, LGALS3BP, ZHX2, NKG7, NMRK1, ACAT2, MS4A3, ALOX15B, TSPAN8, RFX5, TESC, PDE4B,
USP18, CHI3L1, PTTG1, HMG20B, ISCU, CCDC92, CCNG1, NR3C1, CENPE, CFB, SH3BGRL, YPEL5, SOCS1, TSC22D3, PRUNE2, EFNA1, IP6K2, TRAPPC3, KEAP1, CDKN1A, CITED2, TOB1, DEPTOR, BTG1, RAB9A,
NVL, ADAMDEC1, GMPR2, AZGP1, GRAMD1C, KIF20A, PTP4A1, ARG1, P4HTM, PAN2, SCNN1A, IGFBP2, GTF2B, FAM8A1, TRIAP1, TPSAB1, HPGD, SLC38A10, ZMAT3, RIDA, POLD4, ATF3, TMPRSS3, KRT10, KRCC1,
CHAC1, PDE4D, UFC1, NINJ1, MRPL34, FDXR, OBSL1, ACYP2, SESN1, AGA, PPM1D, S100P, ARG2, WDR13, DDIT4, SEC62, SLC2A5, TMT1A, KLHDC2, CDC20, AQP3, MTUS1, RBM47, CCNB2, TAP1,
SALL2, DDB2, CPE, TAPBP, HBP1, TCIM, APOL3, TIPARP, INSL4, PRAF2, SOD2, ECH1, GCH1, KLF5, COL4A5, RAB13, SLC38A2, YBX3, APOD, WDR26, TIMM9, CSGALNACT1, NEK2, SPRY1, CXCL13,
DLGAP5, IL32, CXCL9, TFF1, PCNA, VAMP1, CDKN1B, ACSM3, PON3, CDC25B, OPTN, PSRC1, GOLPH3L, NR4A2

Down-regulated or lower (247):
ABCC5, ABHD11, ABHD2, ACOT7, ADAM19, ADAMTS1, ADCY7, ADM, ADRB2, AFP, AGT, AHSG, AK4, AKAP12, AKR1C2, ALDH1A2, ALDH1A3, ALDOA, AMDHD2, ANXA5, APOA2, APOB, ARPC1A, ATP6V0E2, ATP6V1D,
AUTS2, AXL, B4GALT5, BHLHE40, C1QTNF3, CALD1, CALU, CBFB, CBX1, CCND1, CD200, CDC6, CDCP1, CDH2, CEP170, CHST15, CLDN4, COG5, COL2A1, COL6A1, COL6A2, COL9A3, COMP, CORO1C, CSE1L,
CST6, CTNNAL1, CTNNB1, CTNNBL1, CTSH, CTSZ, DACT1, DCTPP1, DHRS2, DIO2, DKK1, DPYSL2, DTL, DUOX2, DUSP5, DUSP6, DUSP7, EFHD1, EGFR, ELK3, EMP1, ENC1, ENO2, EPB41L2, EPHA2,
EPHB2, EZR, F3, FABP5, FAM3C, FGFR3, FKBP14, FN1, FOSL1, FXYD5, GATAD2A, GINS2, GLIPR1, GLS, GNPTAB, GPC3, GPRC5A, GRB10, GSTP1, GTF2IRD1, HDAC9, HILPDA, HIRA, HK1, HK2,
HLA-DQA1, HMGA2, HMOX1, HS3ST1, HSPA1A, HSPA6, HSPA8, HSPH1, IL13RA2, INHBA, INPP5F, ITGA6, ITGA8, ITGBL1, ITPR3, JAG1, KCTD12, KLF10, KLF2, KLF6, KLHL21, KPNA3, KRT19, KRT6A, LAMC2,
LEF1, LIPG, LPCAT1, LPIN1, LTBP2, MACF1, MAP4K4, MARCKS, MAST2, MCM6, MET, METRN, MFAP2, MGLL, MICAL2, MLF1, MLXIP, MMP1, MMP12, MSX1, MTCL1, MYC, MYO10, NAV3, NOTCH2,
NT5DC2, NUP205, NYNRIN, OAT, P4HA2, PALLD, PCOLCE2, PDGFRA, PDP1, PEA15, PGAM1, PHLDA1, PHLDA2, PHTF2, PI3, PLAT, PLBD1, PLCB3, PLXNA2, PMP22, POLE2, PRKD3, PRSS3, PTPRD, PUS7,
RAD9A, RBP1, RBP4, RFC2, RGS4, RIPK4, RPL39L, RPS4Y1, RTN1, RTN4, RUBCN, RUFY3, S100A2, SCD, SEMA3C, SERPINA3, SERPINE1, SERPINE2, SFN, SFTPC, SKP2, SLC20A1, SLIT2, SMAD7, SMAGP,
SMURF2, SOWAHC, SOX9, SPATS2L, SPHK1, SPOCK1, SPP1, SPRR3, SPRY4, SPTLC2, SRC, SRPX2, STMN2, STX1A, STX3, TACSTD2, TFRC, TGFA, TGFBI, TGM2, THBS1, TIAM1, TIMP3, TLE1, TM4SF1,
TMEM51, TMEM97, TNC, TPM4, TRIB2, TSC22D2, TSPAN5, TTLL4, TUBB, TUBB2A, UPP1, VCL, VDAC1, WIF1, WNT5A, WSB2, WWTR1, XYLT1, YWHAB, YWHAH, ZEB2, ZNF365
